Set: Pten KO mouse GSE16073 sample 2322
Species: Mus musculus
Database: Enrichr library Gene Perturbations from GEO
Study: GSE16073
Set type: genes differentially expressed after knockdown, knockout, mutation or overexpression of the named gene
Resource: http://www.ncbi.nlm.nih.gov/geo/

Up-regulated or higher (376):
1700013H16Rik 2010004M13Rik 2010320O07Rik 4833438C02Rik 4930442G15Rik A130040M12Rik A930002H02Rik Abcg1 Acod1 Acp3 Acp5 Acsbg1 Adam12 Adam32 Adam8 Adap2 Adgre1 Adgrg6 AF251705 Afp AI043046 AI467606 AI504432 Akr1c12 Alcam
Alox5 Alox5ap Apoe Apold1 Areg Arg1 Arl4c Arrb2 Asb5 Atf3 AU015263 AU021977 Avil B130052P14Rik B3gnt8 Batf Bcl2a1a Bdkrb1 Bend5 Bhlhe22 Blnk Brinp3 Btk C1qa C1qb
C1qc C3ar1 C5ar1 C78513 Ca9 Cadm1 Cadm4 Calcb Ccl12 Ccl2 Ccl3 Ccl4 Ccl6 Ccl9 Ccnj Ccr1 Cd14 Cd180 Cd200r1 Cd209f Cd22 Cd300ld Cd300lf Cd33 Cd38
Cd40 Cd48 Cd52 Cd53 Cd68 Cd69 Cd72 Cd80 Cd84 Cd86 Ceacam1 Cfap299 Cfp Chil3 Chrna1 Chst13 Chst8 Clec10a Clec4a2 Clec4a3 Clec4d Clec4e Clec4n Clec5a Clec7a
Col18a1 Col5a3 Col6a3 Coro1a Coro2a Cpn2 Csf2 Csf2rb2 Csf3 Ctsc Ctss Cxcl1 Cxcl10 Cxcl2 Cxcl3 Cxcr4 Cybb Cyp11b1 Cyp27b1 Cyth4 D330040H18Rik Dner Dock10 Dppa2 E430024C06RIK
Ebi3 Erbb3 Evi2b F13a1 F2rl1 Fcer1g Fcgr1 Fcgr2b Fcgr3 Fcgr4 Fcna Fermt3 Fetub Fgf5 Fibin Folr2 Foxd3 Fpr1 Fpr2 Fyb1 Gatm Gch1 Gcnt1 Gfod1 Glrx
Gm10062 Gm11545 Gm7444 Gmfg Gml2 Gpr84 Gzmd Gzme H2-Q2 H2-Q7 Hal Havcr2 Hcar2 Hck Hcls1 Hhex Hk3 Hmga2-ps1 Homer1 Hp Hpgds Htr2b Ifi205 Igfbp5 Igkv6-23
Igsf6 Ikzf1 Il1a Il1b IL1F9 Il1rl1 Il1rn Il2rg Il7r Iqgap2 Irag2 Irf8 Itga6 Itga7 Itgam Itgb2 Itgb8 Kctd12 Klhl6 Kprp Krt19 Krt23 Krtap1-5 L1cam Lancl3
Laptm5 Lce1l Lce3f Lcp2 Ldoc1 Lgi1 Lgr6 Lilrb4a Lipn Lipo1 Lmo2 LOC100038947 Lonrf3 Lpxn Ly86 Ly9 Lyz1 Lyz2 Marco Mcam Mcoln2 Mcpt8 Mctp1 Mertk Milr1
Mmp10 Mmp12 Mmp13 Mmp1b Mmp3 Mmp8 Mmp9 Moxd1 Mpeg1 Mrc1 Mreg Ms4a4c Ms4a6b Ms4a6c Ms4a6d Ms4a7 Msr1 Myl1 Myo1f Myo1g Naip2 Naip5 Ncf1 Ncf2 Ncf4
Nckap1l Ngfr Nlrp3 Npy Nrep Nrros Nscme3l Nts Osm Pdgfb Pdss1 Pf4 Pik3ap1 Pilra Pilrb1 Pira1 Pirb Pkib Pla2g7 Plbd1 Plcg2 Pld4 Plek Plekhb1 Plp1
Prkcb Prl Prl2c2 Prl3d2 Procr Prr32 Ptger2 Ptpn6 Ptprc Ptpre Rab33a Rac2 Rapgef5 Rasgef1b Rbm46 Rgs1 Rgs7bp Rgs8 Rhbdf2 Rassf4 Rnase2a Rnf128 S100a3 S100a8 Saa3
Samsn1 Cd36 Scd1 Sel1l3 Selenbp1 Selplg Sema4f Sema7a Serpina3g Serpinb2 Sertad4b Spp1 Sh3bgrl2 Sh3bp2 Shtn1 Siglec1 Ska3 Slamf7 Slamf9 Slc11a1 Slc13a3 Slc15a3 Slc16a12 Slc16a6 Slc22a23
Slc28a2 Slc35f1 Slc35g1 Slc37a2 Slc4a4 Slc7a8 Slco4a1 Slfn4 Slfnlnc Slitrk6 Snhg26 Sox10 Sox2 Spata13 Spi1 Spn Sprr1a Srgn Stap1 Stfa3 Syk Tafa2 Tchh Tfec Tfpi2
Tfrc Thbs4 Themis2 Tlr13 Tm6sf1 Tmem51 Tnf Tnfaip3 Tnfaip6 Tnfrsf13b Lcp1 Trf Tspan13 Tyrobp Ubash3b Upp1 Vav1 Vav3 Vsig4 Was Wfdc17 Wfdc18 Wfdc21 Zc3h12d Zfp1003
Zfp804a

Down-regulated or lower (224):
1700001O22Rik, 2810455D13Rik, 3010001F23Rik, 3110039M20Rik, 6030487A22Rik, 6230424C14Rik, 6430537K16Rik, 9130004J05Rik, 9330169L03Rik, 9430030N17Rik, 9430051O21Rik, 9530019H20Rik, 9530057J20Rik, A230058F20Rik, A330033J07Rik, A4galt, A530020G20Rik, A930018M24Rik, Abat, Abca8a, Abi3bp, Actg2, Adam33, Adamts5, Adamtsl4,
Adh1, Agt, AI256396, AI449212, AI594671, AI956758, Akr1c14, Aldh3a1, Alpl, Amy1, Angpt4, Anxa8, Apol8, Arsi, Asic3, Atoh8, AU021760, B930093H17Rik, BC022960, BC023105, BC030308, Bglap2, Bpifa1, C030009O12Rik, C130075A20Rik,
C1qtnf3, C1s1, C230007H23Rik, C3, C4b, C80998, Cacna1g, Capza1b, Cavin2, Ccn5, Ceacam14, Celf5, Cfh, Cilp, Cnn1, Col8a2, Cox6b2, Cpne2, Cpz, Cst6, Cst8, Cstad, Cygb, Cyp26b1, Cyp4b1,
Cys1, D17Ertd191e, Dbp, Dgki, Dio3os, Dkk2, Draxin, Efemp1, Efs, Egfl6, Egr1, Fat4, Fbln7, Fgf10, Fgf18, Fmod, Fndc1, Fos, Fxyd1, G0s2, Gabrb1, Gadd45g, Galnt18, Gas6, Gbx2,
Gdf10, Gdpd2, Gldc, Gli2, Gpc2, Gpc3, Gpc6, Gprin3, Gria3, Gstt1, Heg1, Hoxc10, Hoxc13, Hsd17b1, Hspb6, Hspb7, Id4, Ier2, Ifi27l2a, Igf1, Igfbp2, Igfbp4, Islr, Itga8, Itgbl1,
Izumo4, Kazald1, Kcnab1, Kif1a, Klf15, Klk8, Lce1m, Lgi2, Lockd, Ltbp2, Lurap1l, Ly6c1, Maob, Mapk13, Matn4, Mdk, Mfap4, Mgp, Mlip, Mustn1, Myh11, Mylk, Myot, Oplah, Pamr1,
Pappa2, Parm1, Pate6, Pcsk6, Pde8b, Pdk2, Pdk4, Pdlim4, Penk, Perp, Phyhd1, Pik3ip1, Pink1, Plin4, Plppr4, Ccn3, Podn, Podxl2, Ppp1r14a, Prelp, Prkg1, Prnd, Proca1, Prrg3, Prrx2,
Psd2, Ptn, Ptprz1, Rasl11a, Rassf9, Rdm1, Rerg, Rgs4, Cck, S100g, Saa1, Scn11a, Sema3c, Serpinb1a, Sfrp1, Sfrp2, Sfrp4, Siglecg, Slc1a3, Slc1a6, Slc6a17, Smad6, Smoc1, Sned1, Snx32,
Spry1, Sspn, Stac2, Susd2, Svep1, Syt13, Tbxa2r, Tcea3, Tcra, Tex15, Thy1, Tifa, Tinagl1, Tle2, Tlr5, Tmem35a, Tmem59l, Tnfsf11, Tnfsf8, Tshz2, Vit, Wnt2, Wnt4, Zfp783
